Organism: Homo sapiens
Source: Enrichr library LINCS L1000 Chem Pert
Set type: genes differentially expressed after treatment with a drug or compound
Resource: https://clue.io/

Up-regulated or higher (52):
- ACOX1 (acyl-CoA oxidase 1)
- ADGRB2 (adhesion G protein-coupled receptor B2)
- AHCYL2 (adenosylhomocysteinase like 2)
- AKR1C3 (aldo-keto reductase family 1 member C3)
- ANGPT2 (angiopoietin 2)
- APOE (apolipoprotein E)
- ASCL1 (achaete-scute family bHLH transcription factor 1)
- ATP2B2 (ATPase plasma membrane Ca2+ transporting 2)
- ATP6V0A1 (ATPase H+ transporting V0 subunit a1)
- ATXN2L (ataxin 2 like)
- BHMT2 (betaine--homocysteine S-methyltransferase 2)
- BLK (BLK proto-oncogene, Src family tyrosine kinase)
- CAPN10 (calpain 10)
- CASKIN2 (CASK interacting protein 2)
- CCDC144A (coiled-coil domain containing 144A)
- CCND1 (cyclin D1)
- CCR9 (C-C motif chemokine receptor 9)
- CD163 (CD163 molecule)
- CDC14B (cell division cycle 14B)
- CEP85 (centrosomal protein 85)
- COPS7B (COP9 signalosome subunit 7B)
- COPS8 (COP9 signalosome subunit 8)
- CTNNA1 (catenin alpha 1)
- DIMT1 (DIM1 rRNA methyltransferase and ribosome maturation factor)
- DNAH3 (dynein axonemal heavy chain 3)
- DTX2 (deltex E3 ubiquitin ligase 2)
- DUSP22 (dual specificity phosphatase 22)
- ELK1 (ETS transcription factor ELK1)
- ENPP1 (ectonucleotide pyrophosphatase/phosphodiesterase 1)
- EPS8L1 (EPS8 signaling adaptor L1)
- FERMT2 (FERM domain containing kindlin 2)
- GAPDH (glyceraldehyde-3-phosphate dehydrogenase)
- HLA-DRA (major histocompatibility complex, class II, DR alpha)
- HTR5A (5-hydroxytryptamine receptor 5A)
- IDH3B (isocitrate dehydrogenase (NAD(+)) 3 non-catalytic subunit beta)
- IFNW1 (interferon omega 1)
- IL1RN (interleukin 1 receptor antagonist)
- KCNMA1 (potassium calcium-activated channel subfamily M alpha 1)
- NEU2 (neuraminidase 2)
- NOX4 (NADPH oxidase 4)
- NPHS1 (NPHS1 adhesion molecule, nephrin)
- NPM1 (nucleophosmin 1)
- NPY (neuropeptide Y)
- NRSN2 (neurensin 2)
- PLPBP (pyridoxal phosphate binding protein)
- PLS1 (plastin 1)
- PSEN1 (presenilin 1)
- PTPRO (protein tyrosine phosphatase receptor type O)
- RTN3 (reticulon 3)
- STUM (stum, mechanosensory transduction mediator homolog)
- TDRD3 (tudor domain containing 3)
- ZNF329 (zinc finger protein 329)

Down-regulated or lower (22):
- ABHD17A (abhydrolase domain containing 17A, depalmitoylase)
- ATRX (ATRX chromatin remodeler)
- CCDC81 (coiled-coil domain containing 81)
- CENPM (centromere protein M)
- CROCC (ciliary rootlet coiled-coil, rootletin)
- DMAC2L (distal membrane arm assembly component 2 like)
- ELAVL1 (ELAV like RNA binding protein 1)
- GNPDA1 (glucosamine-6-phosphate deaminase 1)
- HHEX (hematopoietically expressed homeobox)
- IL13RA1 (interleukin 13 receptor subunit alpha 1)
- JMJD6 (jumonji domain containing 6, arginine demethylase and lysine hydroxylase)
- LPGAT1 (lysophosphatidylglycerol acyltransferase 1)
- MBD3 (methyl-CpG binding domain protein 3)
- NUDT21 (nudix hydrolase 21)
- NUSAP1 (nucleolar and spindle associated protein 1)
- OXA1L (OXA1L mitochondrial inner membrane insertase)
- OXCT1 (3-oxoacid CoA-transferase 1)
- RFX5 (regulatory factor X5)
- S100A13 (S100 calcium binding protein A13)
- UBE3C (ubiquitin protein ligase E3C)
- WNT6 (Wnt family member 6)
- ZNF287 (zinc finger protein 287)

Gene list: CPC014 PC3 6H-a2478-10.0
